Gene list: Co-Inhibition Pi3Kα Triggers Rhabdomyosarcoma GSE145469 2
Species: Homo sapiens
Database: Enrichr library RNAseq Automatic GEO Signatures Human
Study: GSE145469
Set type: genes differentially expressed between conditions of a GEO RNA-seq study

Up-regulated or higher (250):
SNX33, GIGYF1, MTRNR2L6, TSHZ1, PTGR3, SMAD9, CYTH2, MTUS1, FLVCR2, BSDC1, SMPDL3A, ATOSA, ING4, DIO2, FOXN3, PTCH1, CREBRF, BTBD8, UACA, PBXIP1, MTRNR2L8, TMEM198B, LMBR1L, STARD13, EYA1,
TMEM129, FILIP1L, CPED1, PPFIA4, INPP5K, TBC1D17, MXD4, NDRG1, SLFN5, CLTCL1, ARID5B, TLE1, ARRDC3, KLHL40, AMPD3, TMEM187, C14orf132, RPL32P29, ACKR3, GAS1, TOM1, RMI2, RBM20, STAT2, CIT,
NATD1, PAN2, TP53INP1, PAIP2, TLE4, CCDC28A, MBNL2, BTG2, TCF4, EPG5, SYNE1, HERPUD2, DDR2, AC093724.2, P2RX7, ALDH6A1, FRMD4A, PGM5P2, SATB1, TENM3, BBC3, RBM24, FBXL20, RFPL4A, CAVIN4,
FRAT2, KLHL41, SLC35E2B, CAV3, LGR4, ABTB1, GAB2, ARHGAP24, BMF, MXI1, PCED1A, MIEF2, MAFK, ZFYVE1, RP11-777B9.5, SMIM14, CALCOCO1, PDCD4, BRD8, GRN, TRIM55, INSR, SLC2A12, FST, FOXO4,
ACSS3, SH3BP5L, CYB5R1, HSD17B11, FRG1HP, NAGLU, GXYLT2, KCNJ2, TMEM50A, CCNG2, ACVR2A, MXD3, TMEM86A, KLHL30, MARF1, MYCL, TXLNB, SLC12A6, PNRC1, SLC38A7, TUBA1A, CITED2, ZBTB22, ZNF610, UNKL,
PDGFC, SLX1A, DTNA, IQGAP3, FCGBP, MTRNR2L1, GLRB, RIMKLB, RETREG2, YPEL2, SPSB3, CALHM5, CEP68, UBALD2, PGM5, KLHL24, PABPC5, XPC, RHOBTB1, PAIP2B, H1-10, ORAI3, MEGF10, HBP1, CD55,
ZER1, FRY, MAF1, SERINC3, FAM193B, WDR19, NBR1, WIPI2, GABARAPL1, MTURN, RALGDS, ARL4A, RECK, WBP2, VPS39, AGO4, PLCD1, PPP2R3B, BLCAP, PIK3IP1, YPEL1, MARCKS, IGF1R, ZNF362, MRAS,
MSC, CREB3L4, FOXP1, MTRNR2L11, ERCC5, HECA, RTL3, BACH2, KIAA1217, NLRP1, ATG2A, SORCS1, SLC43A1, RTN2, TOM1L2, MTMR3, EZH1, RP11-298I3.5, ADAMTS16, ABLIM1, CXCR4, TIAM2, ZNF740, HMGCL, MYOD1,
DPH1, ANKRD28, DEPTOR, ULK1, ATG13, ZNF516, KDM5D, KDM3A, CHMP1B, PCMTD2, COQ8A, MARCHF8, MYF5, ABHD4, TUBGCP6, KLHDC2, KLHDC3, WNT9A, PLEKHM1P1, ADAMTS5, KIF13A, YPEL5, RETREG3, DCAF8, DAB2,
MKRN1, RFPL4AL1, CYB5D2, JMY, MAF, KATNB1, RYR3, ANKZF1, SLC38A2, PLCXD2, FAXDC2, ZNF608, RP1-283E3.4, CTDSP2, PDK2, ATOH8, WDR45, KIAA0319L, CHD6, MUSK, THOC6, KIF3C, SYTL3, RECQL5, BDNF

Down-regulated or lower (250):
AATF ACER3 ADORA2A AEN AGFG1 AK6 AKIRIN1 ALKBH8 AMD1 ANK1 ARPC5L ATAD3B BAG2 BAK1 BAZ1A BEND3 BIRC3 BRIX1 BYSL C11orf98 C2CD2 CARNMT1 CCDC138 CCND3 CCNE2
CCT6A CD83 CDC25A CGAS CHAC2 CHD1 CHKA CHORDC1 CHRNA5 CMKLR1 CNKSR2 COA7 CSF1 CYCS CYP51A1 DBF4 DCTPP1 DCUN1D5 DDIAS DDX21 DEGS1 DHX37 DKC1 DNAJA1 DNAJB1
DNAJC2 DNAJC7 DNTTIP2 DOCK10 DONSON DTX4 DUSP5 DUSP7 DYNC1LI1 EDRF1 EED EEF1E1 EGLN3 EGR1 EIF2S1 EIF2S2 EIF4E EIF5 EIF5A2 ENOPH1 ETF1 FAM111B FERRY3 FLVCR1 FOSL1
GEMIN5 GNL2 GNPNAT1 GPATCH4 GPR180 GPR3 GPR68 GRPEL2 GTF2H2 GTPBP4 HIGD1A HMGCS1 HOMER1 HSPA14 HSPA8 HSPD1 HSPE1 HSPH1 IDH3A IDI1 IER3 IFIT5 IFRD1 IRF1 ITPRIPL1
JMJD6 JUNB KBTBD8 KCTD15 KLF16 KLHL15 KLHL23 KPNA3 LARP4 LDLR LIG4 LTV1 LYAR MAK16 MCM10 MIX23 MLX MRTO4 MYO1B NAA15 NAA25 NAA50 NAB2 NDUFAF4 NFKB1
NFKB2 NFKBIA NFKBIE NIFK NIP7 NOC3L NOL10 NOL11 NOL12 NOP16 NOP2 NOP56 NOP58 NUFIP1 NUFIP2 NUP58 PAG1 PAK1IP1 PLAUR PNN PNP PNPT1 POLR1B POLR1E POLR1F
POLR1G POLR3G PPAT PPIF PPP2R2A PRELID3B PRNP PTDSS1 PUM3 PUS1 PUS7 RAI14 RELB RFK RFLNB RGS16 RGS3 RIOK1 RIOX2 RPF2 RRP1 RRP15 RRP1B RRP36 RRP7A
SDC4 SEMA7A SERTAD1 SH2B3 SH3BP1 SHLD2 SLC12A2 SLC20A1 SLC25A22 SLC25A32 SLC25A33 SLC26A4 SLC39A14 SLC43A3 SLC5A6 SLFN11 SLX1B SOAT1 SOCS4 SPHK1 SPRED1 SPRY4 SQLE SRFBP1 SRP19
SRPK1 SRPRB SRSF1 SRSF7 STARD4 SUV39H2 TARS1 TASOR2 TATDN2 TCP1 TDG TET3 THUMPD2 TIGAR TIMCC TIMM17A TIPIN TMEM97 TMT1B TNFAIP3 TRAF1 TRAF3 TRIM16 TRIM16L TRIM58
TRMT6 TRPV3 TSR1 TTYH2 UBASH3B URB2 USP38 UTP14A UTP15 UTP18 UTP20 UTP6 VEGFA WDR3 WDR43 XIRP1 ZC3H15 ZCCHC24 ZFP91 ZIC5 ZMPSTE24 ZNF267 ZNF697 ZNF800 ZPR1
